Gene set: LAPTM5
Species: Homo sapiens
Database: Harmonizome dataset LINCS L1000 CMAP CRISPR Knockout Consensus Signatures
Description: lysosomal protein transmembrane 5. This gene encodes a transmembrane receptor that is associated with lysosomes. The encoded protein, also known as E3 protein, may play a role in hematopoiesis. [provided by RefSeq, Feb 2009] (NCBI Entrez Gene Database, 7805)
Link: https://ncbi.nlm.nih.gov/gene/7805
Set type: gene perturbation
Association: gene-gene associations by differential expression of gene A following perturbation of gene B
Measurement: gene expression by L1000 assay

Increased expression (250):
NVL, DEGS1, NFATC3, HLA-DQA1, RNF167, BPHL, SMC1A, NELL2, HOMER2, SLC47A1, IDH2, CNPY3, CD8A, RETREG1, PCSK1N, RAB25, TPM4, CST7, FHOD3, APOM, FAM149A, CXCL12, MOXD1, BZW1, JUND,
IL2RB, ARID4A, NKG7, FGL2, AKAP8, DSP, TPPP3, CYFIP2, DHRS3, CAMK2N1, RUVBL1, AKR1B1, CDH1, RTN1, CHKB, IPO13, NUSAP1, SPRED2, ESRP2, ITGA4, GZMK, GRB14, ASRGL1, PRUNE2, GLO1,
PRPF4, EPCAM, ARG1, ANKS1B, SLC3A1, GCH1, MYBL2, PEG3, TREM1, ITM2C, EGR3, FXYD6, SDC1, ENO2, SYNGR3, ITGAM, RNF130, RAPSN, CD74, PTGER3, CALML5, IVNS1ABP, PECR, GLB1L2, DENND1B,
CHRNA3, PAH, ACOX2, LYN, XIC, RAMP1, PNMA2, FBXO28, RNASE6, APMAP, PRKCB, COL21A1, ENPP2, CD2, EIF1AX, FPGS, THBS1, RRM2, CD8B, RCAN2, SERPINB6, GUK1, BCL2, SERPINF1, IL17RB,
HOXB6, SHTN1, PLCB1, AK4, CRYL1, SELENOP, FCN1, NELL1, SLC5A6, RAB20, IGFBP2, GPR65, TARP, OLFM1, CPVL, KLRK1, LST1, INAVA, SDC2, FXYD2, DLK1, TM7SF2, PRF1, EPHB4, ENPP4,
RAB27A, PDLIM7, FZD5, ESR1, BCHE, KHK, LGMN, TMX4, RASGRP1, GPR183, HAL, ASGR2, NR4A3, FLNA, S100A12, CRLF1, GZMA, CCL5, OGDHL, TYROBP, APOBEC3G, RAB17, LTB, KLHDC3, ALDH2,
TUBB2A, MEA1, WFDC2, NDRG1, IRF8, IKZF1, AKR7A3, FRZB, PER3, CES1, SEMA4D, ZBED1, EXPH5, DHTKD1, NR1H2, LAMP5, FGR, LSR, ARRB2, ACTN1, CTSH, SPON2, GALNT11, SINHCAF, CDC20,
FAXDC2, P4HB, GCK, CAPZB, GZMH, UBE2E3, SLC25A6, MMP9, HLA-DRB1, GNLY, MEIS2, NQO2, BSPRY, ADA, LGALS2, CHFR, INSM1, RAB38, ITIH2, HCK, PLN, DSE, ARFGAP3, FOLH1B, FOS,
DNPH1, FNBP1, ZNF274, PTGIS, KIF5C, ALDH1A2, CALML3, PGAM1, SNRPB, COL18A1, PPP1R1A, PLEKHJ1, COL4A5, MCF2L, GAMT, SIGIRR, LYZ, COLEC11, AHCY, PBX3, HSPA2, PRKDC, IFRD2, DHFR, LPCAT1,
AGTPBP1, ZNF331, C5, FAAH, LSP1, GNAQ, POLE3, HOXB2, LCP1, IMPA2, GFOD3P, FUS, TOR1A, KLF11, CD300A, CD1C, KRT2, SCNN1A, NIBAN1, THNSL2, RBM3, TRMT5, GRAMD1C, ITGB2, MAGT1

Decreased expression (245):
TM4SF1, MAGEA3, AKR1C3, MT1E, MT1X, DNAJA3, ADIRF, HSPA1A, MMP1, GJA1, TIMM22, CHAC1, ID1, EIF1AY, ANXA1, SLPI, MT1G, CXCL8, SOX9, TPSAB1, KANK1, CSRP3, CPA3, TRIM29, NOTCH2NLA,
FABP4, KRT17, CHPT1, NEAT1, NUPR1, NNMT, BASP1, MT1H, MRPS30, COL5A2, AKR1C2, ID3, MT1HL1, MT1F, MYOF, TENT5A, DHRS2, AKR1C1, MMP7, CREB3L2, ALDH1A1, CXCL13, PI3, MET, CXCL10,
PITX3, HMOX1, H2BC5, SERPINB5, CAV2, DOCK9, TSPO, ASS1, KRT14, WDR7, SGK1, DUOX2, PPARG, ARL4A, MBD2, FABP5, SLC7A11, NTRK2, ANKRD28, CRYBG1, ABLIM1, CLU, SNAI2, BTG1, OXA1L,
STC2, GALNT1, ABCC1, FXYD5, HK2, MALL, KRT15, GBP2, DSG3, TMEM243, HTRA1, NAV3, RRAGA, SPTBN1, CLDN1, CRYAB, TRIM22, INHBB, NRCAM, ELMO1, GADD45A, CTTN, SGCE, TMEM100, SCRG1,
CHI3L1, GABRE, GGT1, HMGCS2, MT2A, CXCL11, KRT7, KRT5, PMP22, SLC38A1, MID1, RND3, LIPG, CXCL2, ASNS, NOAZFP, KCNJ16, CDH17, LY96, TAF1D, AKR1B10, TXNL1, MCUR1, FN1, GUSBP3,
APOD, EMP1, KDM5D, COMT, MTCL1, CNOT4, EPHA2, INPP4B, LUM, TRIP6, ERG, MT1M, PDLIM4, CAV1, CCN2, TPD52L1, PAWR, CEBPB, KLF5, SLC30A1, ZFP36L2, GOLGA8A, CXCL5, ASXL2, IFIT3,
ARHGAP29, NID2, VWF, ZBED2, TGFBR2, PDGFC, PHACTR2, KLF4, PLAAT3, JAM2, CHRM3, SRGN, CYP4B1, MTUS1, SLC2A10, CD55, TNFSF10, TAP1, HIRA, KLK10, FXYD3, XYLT1, SLC20A1, SLC26A3, NR1H3,
PCDH9, IRS1, GSTP1, ANXA3, NECTIN3, H2AC8, S100A10, SPATA20, ABHD4, ANOS1, ATP6V1C1, PPFIA1, SLC12A2, YAP1, FKBP11, SCPEP1, KCNK1, NARS1, REXO2, VEGFC, KCNJ2, RHOBTB3, ADRA2A, VAMP1, SPINK1,
SAP30, HHEX, PRSS3, MSANTD2, PAPSS1, UTP3, STXBP6, PDE8B, NFIB, TNS3, GALNT7, C1QB, MRTFB, RBM34, RELB, ARMCX6, AQP1, FADS3, TNNT1, ELF1, SLC24A3, TWIST1, LTBP2, CXCL6, TPD52,
MAP1LC3B, SLC35D1, LRRC37A3, CDH13, RETSAT, ADARB1, ADAMDEC1, CDR2L, PIGG, ARMCX3, ARHGEF2, TP53I3, GPA33, CCNG2, HSD17B2, PFN2, TMEM135, LRP8, NDC1, ADGRL4
